Gene list: Naltrindole
Species: Homo sapiens
Database: Enrichr library LINCS L1000 Chem Pert Consensus Sigs
Set type: genes differentially expressed after treatment with a drug or compound
Resource: https://maayanlab.cloud/sigcom-lincs/#/Download

Up-regulated or higher (243):
LZTFL1, GREM1, CREB3L2, AFF1, DPM3, S100A14, GAS1, KIF20A, TFPI, TRIM8, SULT1C2, ACAT1, GLUL, SLC27A2, CPE, RNF167, TM9SF3, NR2F2, SLC18A2, PIEZO1, S100A9, RRM2, RXRA, DAP, KDM5D,
ANKRD10, CXCL12, IDI1, PRC1, MBOAT7, HPSE, VAMP8, MRPS2, RHOBTB3, CHI3L1, GATM, TMEM176A, GRB7, TNFRSF1A, DHCR24, MICB, RAI14, PTPRO, COMT, TMEM176B, SPINT1, DUSP3, MAP3K5, SLC2A10, DIPK1A,
TMEM158, BASP1, SUOX, SLC1A1, TFEC, DLGAP5, TPM4, PDGFRA, CCNG2, ASPM, SLCO4C1, SLCO1B3, MAFB, TPSAB1, FHL1, MAZ, ITGA4, ROBO1, ACTG2, PTPN13, HSD17B6, TPSB2, TARP, APLP2, PBK,
PTPRN2, IRAK3, PLN, ZKSCAN1, BMP4, TPBG, KYNU, CSGALNACT1, NMU, C1QB, PPL, IGSF6, ADCY9, WNT5A, GNAI1, PRSS8, PAN2, HDGF, NPRL2, PON3, TSPAN12, RBM12B, GALNT3, FCER1A, TSEN2,
DAB2, ORC1, CYP51A1, CETN2, ATP6V1G1, CLEC4A, TNFRSF11B, NFATC3, ZDHHC11, RBPMS, MSMO1, SIGLEC1, MPZL2, SLCO3A1, PTPN3, ACAT2, AQP9, NUSAP1, EIF1AY, NUPR1, EXPH5, SC5D, SCAND1, DEPTOR, ASXL2,
PRUNE1, IRAK1, PERP, ESRP2, IL18, NR2F6, TRIB3, PAH, IL20RA, MNDA, CD9, MYB, CEBPB, PIK3C2B, SORBS2, SCD, EPS8, IRS2, QPRT, KCTD3, HMGCS2, CCDC51, CD300A, CPA3, SDC2,
TENT5A, STC1, CDC42EP3, FDPS, PLAC8, GDF15, PRUNE2, SLC39A8, HMGCS1, GALNT6, FCGR2C, NSDHL, CFD, DKK1, ALDH3A1, SQLE, PLA2G7, TFF1, ERG28, CEP57, TMEM267, DUOX2, CCR1, ALDOB, PGAP3,
CEMIP, PDE2A, CEP55, FBXW2, S100A8, TST, CPVL, TXN, ECT2, CHN2, AMACR, IFRD2, P4HTM, MAP7, PDLIM3, R3HDM2, DRAM1, CST1, PPM1H, CRYBG1, PDZD8, CDH11, GPSM2, CDS1, TBL1XR1,
IL1R1, PPP1R3C, DACH1, AQP3, BID, RBM47, BRIP1, CLU, C1R, C1RL, PTPRK, ABHD10, DIO1, ABHD2, LAMP1, KIF14, RARRES1, INSIG1, RNASE6, ENC1, IL7, CEACAM5, CES1, CYP4F3, CST3,
BICC1, UBAC1, PCCA, SLC24A3, CEACAM6, HLA-DQA1, SPR, SLC34A2, KIF23, FCGR2B, PDGFRL, NME4, MMP7, MS4A4A, COPS7A, S100P, NPL, FCGR2A

Down-regulated or lower (246):
BEX1, MAGEA12, PRAME, NAB1, TCTN2, STAT5A, EIF2S3, HLA-F, BST2, VPS35, DLK1, FRZB, PLAT, C3, BTNL8, MAGEA1, SPRED2, GDPD5, NUP85, ITPKB, S100B, MAGEA6, PMP2, JAM2, P4HA1,
SLC16A1, ARMCX3, NSG1, CALCA, NOLC1, KRT5, HLA-G, ISG20, DNM1L, CXCL13, LYPLA1, CYB5R2, NAP1L4, EZR, PJA1, RPS26, CD83, RELB, MRPS16, CXCL8, SST, SLC4A1, LHPP, KLK11, ELN,
SRPX, RHOH, GOLGA8A, TOX, SREK1, AIM2, SEC14L1, SLC6A8, TP63, KLF9, PFKFB3, DRC9, DCT, FMO2, THBS1, ZNF586, IKZF1, SRGN, IGFBP6, NES, DSP, CA14, ATP1A2, ZNF423, NAV3,
COL5A3, TYRP1, HLA-B, CDSN, ROPN1B, CHI3L2, MPZ, NUDT11, LRRC15, PLAG1, ADGRG6, KCNK3, HLA-C, KRT14, COL2A1, IL1A, HMOX1, CCL20, JAM3, JPT1, PLS3, GNAS, TXNDC9, PRNP, SLC26A2,
ELOVL5, SPARC, IL36G, OPHN1, ANO1, CDK2AP2, U2SURP, RAB11FIP1, PRKAR2B, NEFH, STMN2, EGR1, FBN2, COL9A3, CCNA1, ENO2, LGALS3BP, FADS3, KDM6A, GPATCH8, A2M, GBP1, BTG3, ZBTB10, ADRB2,
AKIRIN1, ACAA2, INPP5F, GRP, KRT16, CCR7, SOX17, IL17B, RSRP1, CHST2, SNAP25, PPP2CA, ARMCX6, CDH19, DYRK3, MAMLD1, MAGEA3, KRT17, MOXD1, TYR, HOXB2, ACTR3, SCGB1A1, PARP2, IVNS1ABP,
FEZ1, HSPG2, SMC1A, PPT2, STK10, MMP10, FGF1, CYP4B1, LPL, TRAF1, HEY1, MMP8, TNFAIP3, PSMB9, GPM6B, CIDEC, RGS4, RRP12, ALX1, GPC3, CRABP1, RBP1, CAPRIN2, IRF4, SEMA6A,
PRPS1, IL13RA2, ADGRL2, TUBB2B, LUM, GTF2B, PIP, PVALB, TXNIP, ETS1, ZIC1, PSMD10, MAP7D1, GPX7, MAFF, KLF6, LRRN3, BBX, CCDC86, QPCT, KCNK12, PMEL, LY9, PFKL, MME,
RGCC, TUBB2A, AKAP12, RGS10, STK17A, NLRP2, CX3CL1, EYA2, PPFIA1, SOX10, PSMB8, MYH10, GJA1, PTHLH, MYL12A, DDR2, HILPDA, ZRSR2, BMP5, HINT1, PFN2, SERPINB9, EPHA3, JMJD6, OLFML2A,
LOXL2, EDNRB, LTF, B3GAT3, NFKBIA, CSNK1A1, RGS20, CXCL2, PLEKHB1, FABP7, FKBP1B, SMARCA1, DNAJA1, MIA, CD151, EHD1, PLP1, FABP5, WSB1, SCD5, DMD
